3-Chloroaniline-200 mg/kg in CMC-Rat-Kidney-3d
Rattus norvegicus, Enrichr library DrugMatrix

Set type: genes differentially expressed in rat or human cells and tissues after a compound
Resource: https://ntp.niehs.nih.gov/drugmatrix/

Up-regulated or higher (278):
Abca2, Abcc4, Acaa2, Acox1, Acsl3, Acss2, Agpat1, Agrn, Agxt2, Ahcy, Ak3, Akr1a1, Akr1b1, Alox15, Ankrd13c, Ankrd46, Anp32a, Anp32e, Apoo, Aqp4, Arf4, Arhgdib, Arl6ip5, Atp5mc3, Atp6ap2,
Bltp1, Bpnt1, Camk2n1, Capg, Cbx6, Ccng1, Ccni, Cdc42bpb, Cdh1, Cdo1, Cept1, Cfl1, Chst10, Churc1, Clcnka, Cldn7, Cltc, Cnot10, Cnpy3, Coa5, Col4a1, Col4a5, Copa, Cpt1a, Cryab,
Cs, Ctbp1, Ctdsp1, Cubn, Cxxc5, Cyb5a, Cyp2e1, Dab2ip, Ddc, Dennd5a, Dhtkd1, Dio1, Dmgdh, Dock8, Dram2, Dsp, Dynll1, Egln1, Emc3, Ep300, Epcam, Ephx1, Eps8, Ergic1, Ermp1,
Etnk1, Ezh1, Fads1, Fam111a, Fat1, Fbln5, Fbxo9, Fbxw11, Fhl2, Folr1, Furin, Fxr2, G3bp2, Gclc, Gclm, Ghdc, Glod5, Glul, Gsta2, Gstp1, Haao, Hand1, Herpud1, HIAT1, Hip1,
Hipk1, Hk1, Hmox1, Hnrnpa1, Hnrnpm, Hpn, Hspa5, Hspa8, Id1, Id3, Igfbp5, Igsf11, Immt, Ip6k1, Irf2bpl, Isyna1, Ivns1abp, Jade1, Jup, Kctd6, Kdelr1, Khk, Kiaa1191, Pnp, Kmt5a,
Krt7, Kti12, L1cam, Lad1, Lage3, Lamtor1, Laptm4b, Larp4b, Ldha, Ldhal1, LOC100125365, LOC103690178, LOC685548, LOC690109, Lrba, Lrp2, Lrpap1, Ltbp4, Maf, Mal2, Man2c1, Map4k3, Marchf6, Med25, Mmrn2,
Mrps5, Msl2, Msrb1, Mtmr2, Myh9, Nat8f3, Ncln, Ndufb11, Nedd4, Nf1, Nfe2l2, Nherf1, Niban2, Nisch, Nlgn2, Nnt, Nptxr, Nr0b2, Nr1h4, Nr2f2, Nudt4, Nus1, Osbpl9, Osgin1, Otud4,
P4hb, Pabir1, Pah, Palm2akap2, Pawr, Pcca, Pccb, Pck1, Pecr, Pef1, Perp, Pgam1, Plat, Plec, Plod2, Ppfibp1, Ppp1cb, Ppp1r1b, Ppp1r9b, Ppp2r1b, Pttg1ip, Pyroxd2, Rab11fip5, Rab29, Rab6a,
Rap1gap, Rarres2, Rbm39, Rbpms2, Reck, Rere, Rfx1, RGD1561181, RGD1564906, Rhoa, Rnf128, Rnf19a, Rpl10a, Rps10, Rps15, Rps3a, S100a1, S100a4, Scamp4, Sdcbp, Sec31a, Selenof, Selenop, Sf3b2, Sgta,
Shank3, Slc22a5, Slc37a4, Slc38a2, Slc3a1, Slc4a11, Slc4a4, Slc7a7, Smpd1, Snx3, Snx33, Sostdc1, Sparc, Spon1, Sptbn1, Sptbn2, Srsf11, Ssr2, Strn4, Stt3b, Tacr1, Tacstd2, Taf4, Timm13, Tjp1,
Tln1, Tmed10, Tmlhe, Tns1, Top1, Tpcn1, Tpt1, Trim28, Txnip, Ubqln4, Ubr4, Ufsp2, Upb1, Vdac2, Vegfa, Vim, Wbp2, Wdr13, Wls, Wnk4, Wsb2, Xylb, Ythdf3, Zc3h7b, Zfp36l1,
Zfp469, Zfx, Zmynd8

Down-regulated or lower (322):
Dusp7, Mrps35, Mcee, Tst, Ptgr2, Hexa, C1h11orf58, Aqp7, Stard10, Apcs, Cstb, Inmt, Bmal1, C7h8orf82, Plpbp, Ndufs2, Ndufv2, Ethe1, Atp1b1, Sub1, Mrpl41, Lgals3bp, Pmvk, Cyb5b, Ndufb10,
Atrnl1, Degs1, Ptprj, Aif1, Slc25a4, Echdc1, Abhd17c, Prdx1, Sert1, Iah1, Adhfe1, Tmem205, Fmc1, Yipf5, Gnmt, Npc2, Wdr1, Ndufa10l1, Rheb, Hnmt, Atp5f1a, Tmem183a, Elovl1, Tsen34, Rpl10,
Uqcrc2, Tbca, Slco1a1, LOC302085, Coprs, Cops2, Mrpl28, Chd1l, Tff3, Fxyd2, Fahd2a, Atp5pb, Spp1, Rtl8a, Rnf7, Psma1, Fgf9, Sult1c2a, Atp6v0b, Acaa1b, Suclg1, Stat3, Acadl, Gpx3, Naxe,
Eef1b2, Thnsl2, Defb1, Fbp1, Cox7b, Etfb, Prodh2, Rnasek, Hnrnpk, Coq7, Mrpl27, Ndufb7, Tmem252, Bnip3l, Espn, Trir, Acadm, Plac8, Grn, Ndrg1, Capn7, Lactb2, Dst, Tmem147, Slc7a12,
Chpt1, Ran, Nudt16l1, Fmo3, Mrps12, Prlr, Ddx1, Btg2, Rps11, Fcgr3a, Fmo1, Ibsp, Adora3, Lamp2, Atg101, Psmb3, Cdhr5, Dao, Acsl4, Clta, Psmb4, Dusp2, Bend5, Prpsap2, C13h1orf115,
Mrps23, Grpel1, Raly, Tomm20, Grhpr, Ranbp1, Zc3h15-ps3, Armc10, Pth2r, Ciao2a, Rida, Gnptg, Psme2, Dnpep, Rab11fip3, Slc19a1, Lyz2, Trap1, Prph, Calml4, Sod1, Ugdh, Ttc1, Mgp, Trappc5,
Sdf4, Anxa5, Vmp1, Pebp1, Ndufa5, Samm50, Cd74, Park7, Atp5mc1, Nedd8, Amacr, Psat1, Gal, Ppp1cc, Ndufaf8, Pxmp4, Rps8, Cmbl, Cavin3, Rin2, Lamp1, Mdh2, Med1, Micos10, Hdip1,
Hspe1, G6pc1, Copb2, Pdia3, Atp6v1a, Klk1b3, Kcna2, Atp5f1d, Tmem134, Decr1, Ugp2, Ehd1, Atp5mc2, Slc16a1, Col6a3, C5h1orf210, Hbs1l, Tmem14c, Atp5f1c, Mgst1, Dstn, Anapc11, Dhrs1, Fh, Zfp638,
Ndfip1, Tgoln2, Ggh, Cd63, Snx6, Ndufb8, Tsc22d1, Aldh6a1, Cotl1, Cmpk1, Hmgb1, Tmem150a, Aifm1, Use1, Akr7a3, RT1-Da, Gadd45a, Calb1, Smad5, Id2, Odc1, Gc, Sft2d1, Mrps9, Acy1,
Lypla1, Rpl6, Rps6, Cox7a2l, Rpl23, Esd, Umod, Npm1, Gipc2, Bsg, Cdc42, Gstt3, H1f0, Dars1, Commd8, Psph, Nrep, Aadat, Gng13, Srgn, Hao2, Acp5, Uqcrh, Rab17, Pxmp2,
Rpl12, Kmt5c, Bkgd, Pts, Dpp7, Ppa1, Tagln, Rab2b, Ctsh, Tceal8, Tmem176a, Mgat4b, Pkig, Eif5, Ces1c, Gbe1, Thap3, Ccn2, Dcxr, Wfdc2, Pklr, Psma4, Src, Prdx2, Bola1,
Mrpl43, Chchd3, Rbm8a, Macrod1, Mrps25, Stmn1, Fos, Sumo3, Comt, Mesd, Dnaja2, Rpsa, Ybx1, Id4, Eci3, Serp1, Mrpl53, Apoe, Cryz, Psmc1, Gsta3, Rbp1, LOC100910973, Adipor2, Taldo1,
Rps19, Snx2, Snrpb, Zdhhc16, Adprs, Srsf5, Sdhb, Galnt11, Fth1, Plau, Cyp4a8, Banf1, Mrpl16, Pacc1, Sdhd, Cycs, Ndufb5, Pcbp1, Cox5a, Swi5, Tceal9, Psmd6
